Gene list: CPC006 MDST8 6H-rapamycin-11.1
Species: Homo sapiens
Database: Enrichr library LINCS L1000 Chem Pert
Set type: genes differentially expressed after treatment with a drug or compound
Resource: https://clue.io/

Up-regulated or higher (79):
CSNK2A1 DLGAP2 DENR ADARB1 KNL1 HMOX1 OR2B2 CALU ARID3B COPS7B ZNF821 PEBP1 DPT NPRL3 KIF5C ATP2A3 CASP6 GTF2H2B CGREF1 KCNA10 ALDH1A3 ATP2C1 NRXN2 PNOC EPB41L3
POU4F3 ACADL CEP72 HTRA1 DHX9 MARS1 IL27RA XK DLEC1 HBB ANXA2P1 PPP1R9A EZH2 EIF4B PTMA CASQ1 PUF60 CCDC81 DNTTIP2 GABBR2 COQ8A CLEC16A AGK KIF22 EXO5
ASAP3 TRAPPC3 ERG28 COL4A3 GAS8-AS1 CCNC PPM1B ARFGEF1 CHD5 ISG20L2 ANXA2P2 MAP4K5 UBR5 FOXF1 PNLIPRP2 HAX1 BIRC2 POU4F2 CRELD2 ADAM11 STX1A FPGS GTF2H3 FAM182B CDC42EP1
ANK2 AAK1 NDUFS3 BTBD3

Down-regulated or lower (53):
- ZNHIT6 (zinc finger HIT-type containing 6)
- ACTL8 (actin like 8)
- ANKRD7 (ankyrin repeat domain 7)
- MELK (maternal embryonic leucine zipper kinase)
- CDC16 (cell division cycle 16)
- ACAA2 (acetyl-CoA acyltransferase 2)
- IL16 (interleukin 16)
- ERLIN1 (ER lipid raft associated 1)
- ANKS1A (ankyrin repeat and sterile alpha motif domain containing 1A)
- EML3 (EMAP like 3)
- COL6A2 (collagen type VI alpha 2 chain)
- HFE (homeostatic iron regulator)
- ZSCAN12 (zinc finger and SCAN domain containing 12)
- HSPH1 (heat shock protein family H (Hsp110) member 1)
- EED (embryonic ectoderm development)
- APBB2 (amyloid beta precursor protein binding family B member 2)
- COQ4 (coenzyme Q4)
- SGCB (sarcoglycan beta)
- ZNF79 (zinc finger protein 79)
- INAVA (innate immunity activator)
- LDLRAD4 (low density lipoprotein receptor class A domain containing 4)
- KRT8P12 (keratin 8 pseudogene 12)
- CHMP6 (charged multivesicular body protein 6)
- RAB11B (RAB11B, member RAS oncogene family)
- FGA (fibrinogen alpha chain)
- GAD2 (glutamate decarboxylase 2)
- ASGR2 (asialoglycoprotein receptor 2)
- RAB11FIP2 (RAB11 family interacting protein 2)
- ATP5MG (ATP synthase membrane subunit g)
- BBIP1 (BBSome interacting protein 1)
- ATP2C1 (ATPase secretory pathway Ca2+ transporting 1)
- ZNF783 (zinc finger protein 783)
- DIAPH3 (diaphanous related formin 3)
- EDAR (ectodysplasin A receptor)
- COL4A6 (collagen type IV alpha 6 chain)
- NIPSNAP1 (nipsnap homolog 1)
- ZNHIT2 (zinc finger HIT-type containing 2)
- ALOX12 (arachidonate 12-lipoxygenase, 12S type)
- CACYBP (calcyclin binding protein)
- CAMK2A (calcium/calmodulin dependent protein kinase II alpha)
- FEV (FEV transcription factor, ETS family member)
- CEP112 (centrosomal protein 112)
- CENPC (centromere protein C)
- HNRNPM (heterogeneous nuclear ribonucleoprotein M)
- HLA-DRA (major histocompatibility complex, class II, DR alpha)
- ADRA1A (adrenoceptor alpha 1A)
- HLTF (helicase like transcription factor)
- PDGFRL (platelet derived growth factor receptor like)
- EPS8L1 (EPS8 signaling adaptor L1)
- SMARCD2 (SWI/SNF related BAF chromatin remodeling complex subunit D2)
- ZNHIT3 (zinc finger HIT-type containing 3)
- ZNF839 (zinc finger protein 839)
- MATR3 (matrin 3)
